Organism: Homo sapiens
Source: Enrichr library RNAseq Automatic GEO Signatures Human
Set type: genes differentially expressed between conditions of a GEO RNA-seq study

Up-regulated or higher (250):
ABCB6, AC005077.7, ACBD4, AF186192.5, AIM2, AKR1E2, ALDH3A2, ANKRD46, ANKRD50, AOPEP, APOBEC2, APOE, APOL3, AREL1, ARHGAP19, ARHGEF40, ARMC8, ARVCF, ASF1A, ATG16L2, ATP6V1G2, ATXN7L3B, B4GAT1, BBOF1, BCAM,
BCHE, BEX3, BLMH, BPGM, BRSK1, BSCL2, C19orf81, C1GALT1, C1GALT1C1L, C3orf52, CAPN12, CASP10, CASP7, CASR, CASTOR1, CCDC117, CCDC25, CCDC82, CDKN2D, CDS1, CEP43, CFL2, CH17-64J14.4, CIRBP, CMTM4,
CNEP1R1, CNTN1, COL2A1, COL4A5, COL4A6, COL5A2, COX6B2, CROT, CSPG4, CTD-2105E13.6, CTD-2554C21.2, CXCL14, CYP3A7, CYP3A7-CYP3A51P, CYTH1, DBNDD1, DCAF12, DDAH1, DDX43, DGCR2, DNAAF11, DNAAF19, DNAAF3, DNAH3, DNAJB2,
DTX3, EDN1, ENPP4, ENTPD7, EPHA1, EPHA4, EPM2A, EXOC6B, FAABTP, FABP7, FADS3, FAM187A, FAM234B, FANK1, FBLN2, FNBP1L, FZD5, GCA, GCC2, GCHFR, GGT6, GIPR, GLIPR1, GPRASP3, HCFC1R1,
HCLS1, HES5, HLA-DOB, HMGB1P3, HMGN3, HNMT, HYDIN, IFI30, IGSF3, IL17RE, ISYNA1, ITGB6, KATNAL1, KCNJ5, KIFC2, KIN, KREMEN1, KREMEN2, KRT75, LAMB4, LARS2, LEPROT, LFNG, LGR6, LHFPL1,
LMBR1L, LMLN, LPAR6, LRRC7, LRRIQ1, MANBA, MAPK8IP1, MARCHF9, MATN2, MCAM, MCHR1, MED12L, MED23, MIER1, MIR1915HG, MLLT11, MMP24OS, MMP3, MPZL3, MTMR9, MTRNR2L10, MTSS2, MXRA5, MYEF2, MYO3B,
NAGK, NAP1L2, NAT2, NEURL1B, NME5, NXPE3, OPN3, ORMDL3, OSBPL7, P4HTM, PAFAH2, PAMR1, PAQR4, PATZ1, PBX1, PBXIP1, PCDH7, PEG10, PEG3, PGM2L1, PHYHD1, PLEKHB1, PMAIP1, PNMA1, PODXL2,
PPP2R2B, PRKAB2, PTPRK, RANBP6, RCBTB1, RECK, RFPL1, RHPN1, RP1-172H20.4, RP1-302G2.5, SATB2, SATL1, SCD5, SCN2B, SECISBP2, SENP7, SEPTIN6, SEPTIN8, SERTAD4, SESN3, SHROOM2, SLC26A6, SLC27A6, SLC35G2, SLC41A3,
SLC8A2, SNCG, SNRNP27, SOX6, SPACA6, SPSB1, STON2, STX1B, SUMF1, SVBP, SYNPO2, SYT16, TACC2, TAF11, TAF7, TBCEL, TBCK, TCTN2, TDG, TENT4B, TENT5B, TGFBR1, THSD7B, TLL2, TLR3,
TM2D3, TMEM139, TMT1A, TNFRSF14, TNFSF13, TPST2, TRAK2, TRIAP1, TRIM37, TRIM6, TSPAN6, TSPYL5, TTC31, UBE3B, UEVLD, USP11, VMA12, VPS33A, WBP4, WDR91, WNT10A, WNT10B, ZBED1P1, ZCCHC24, ZNF702P

Down-regulated or lower (250):
PDE8A, TM4SF1, MLEC, TIMCC, DESI2, PPA1, USP9Y, FIP1L1, EMP1, FKBP11, SH3GLB1, AJAP1, AC090094.1, ISOC1, MRPS6, RP11-577H5.5, SLC25A24, ANGPTL4, CHD4, SEC24D, RAVER2, MAP1LC3B, LRRFIP1, ASH2L, SMIM3,
BMAL2, PDIA3, CARD11, EVC, AC145212.1, POM121C, BHLHA15, PTPN1, NCBP2, ADARB1, CAP1, PTK2B, DNPH1, GPAA1P1, CFAP97, SEC11C, TXNDC5, CRCP, PTPMT1, ADIPOR2, SEC31A, DYRK3, ZNF512B, HSD17B12, NSRP1,
TWIST2, TRIOBP, POM121, ARHGEF2, KDM6A, CABLES2, SHMT2, ANO1, HSP90B1, SLC43A1, YDJC, MBTPS1, HPSE, HIVEP2, SHROOM1, ZPR1, UGGT1, GNE, MBD6, POGLUT3, MMAB, CPNE3, R3HDM1, LETM2, TRPV4,
NOS1, HNRNPAB, SSRP1, MRPS10, CAMLG, CYTH3, SPECC1L, ZFHX3, HOXA1, CHSY3, TFCP2L1, ATP13A3, TGM2, SAP130, BNC1, CANX, SETD7, COL8A1, ANKRD33B, MBNL1, CYP2S1, SERPINB8, TTC7B, GNPNAT1, ARHGAP18,
CAPRIN1, PDIA4, ZMYND11, CAV1, GNPDA1, CDCP1, EIF4G3, IQSEC1, LIG3, C17orf58, NUTF2, PYCR1, APRT, AP1M1, ECSIT, LRP12, MYD88, POLR2C, MCFD2, HNRNPK, EIF4EBP1, DENND5A, ADAMTS6, GNG12, PLEKHA3,
TMEM97, ASNS, NAV3, FGFBP1, EDNRA, SLC20A2, KIAA1549L, SLC5A3, ALDH1L2, PGGHG, SMG9, THBD, MICB, CLMP, SLC1A5, MTMR4, FDPS, SHROOM3, STEAP2, EIF5A2, KDELR2, COL12A1, ARG2, HOMEZ, UAP1,
TRMT6, PSAT1, FITM2, CMBL, UBP1, SRPRA, PLAGL1, MTRR, XBP1, COPB1, ELK1, PRR14, TFAP4, PPIB, PTK2, C11orf24, BRI3BP, TIMELESS, SEC24A, GALNT14, PUSL1, RPL5, SLC25A1, OSTC, ELF4,
PRMT3, SLC7A1, MANF, LHFPL2, SRXN1, WWTR1, CDT1, HSPA5, FAM114A1, LGALSL, MAP2K1, WASF3, DYNC1LI1, FOXD1, C1orf174, SLC7A2, CHST6, LRP8, PDZD8, PPP1R2, PHACTR3, NRP2, PCNP, CRELD2, SPINK6,
MED12, UGDH, STXBP1, INTS10, SLC20A1, CDK2AP2, TMEM150A, ANKK1, LRRC8C, MTHFD2, PREX1, PCDHGC3, SQLE, TP53BP2, ABCE1, EIF2S3, MMGT1, FBN2, SLC66A3, PALLD, SH3D19, MDH1, SRP72, DEK, MTR,
MBNL3, PPME1, TMX4, NPAS2, CRTC3, GPRC5A, TMEM120A, MAGT1, KCTD14, HK2, GPR161, CYCS, PPAT, SDF2L1, PYGB, YES1, ZNF593, NUCB2, HNRNPA1, LIMK1, ARAF, PLAT, WASL, QTRT2, CREB3L2

Gene set: Mi-2Β Ap1 Complexes Recovery GSE139685 1
Study: GSE139685
